Organism: Mus musculus
Source: Enrichr library Gene Perturbations from GEO
Set type: genes differentially expressed after knockdown, knockout, mutation or overexpression of the named gene
Resource: http://www.ncbi.nlm.nih.gov/geo/

Up-regulated or higher (473):
Tmsb15l, Lgals4, Hspa1b, Cited4, Abhd3, Speer4d, Gzmn, AY761184, Dusp10, Dppa2, Nub1, 1700048B10Rik, S100a13, 5031410I06Rik, Ndrg1, Usp17lb, Dync1i1, Eif1ad8, Olfm1, Dio3, Adamts15, Klk1b27, Skor1, Qpct, Cacna1s,
Sp140l1, Mfsd2a, Evx1, Wfdc15a, Malat1, Chrm3, 2410137M14Rik, H2bc22, Aqp3, Col6a5, Prss12, 1700049E17Rik2, Pramel6, St3gal1, Arg2, Pramel48, Tiam2, Tppp3, Nat8f2, Igfbp7, Zfp560, Iqcf5, Prkch, 9330159F19Rik, Glul,
Dmrt2, Ctsc, Hal, Hspa1a, BC100530, Dennd4c, Csf2rb, Nat2, Thy1, Csrnp2, Rasgrp3, 1700013H16Rik, Ddr2, Thnsl2, Ldaf1, Stra8, LOC625240, Antxr1, Exoc3l, Adamts8, Stfa1, Aldh1a2, Wif1, Lgals6, Adipoq,
Efhb, Krtap31-2, Pemt, Kctd12, Neto2, Gm7104, Stom, Rassf9, Mgll, Id4, Tent5b, Prss46, Pdlim3, Ccser1, Id3, Or6c217, Slc6a12, Zswim6, Insc, Septin4, 1700018F24Rik, Or8b57, C130073F10Rik, Ppp1r2-ps7, BC061212,
Msln, Meis2, Anxa10, Cyp2s1, Spaca1, Echdc3, Tbc1d12, Spdye4b, C87414, Cfap161, Duxbl1, Dpf3, Dll1, Cldn5, Ppbp, Or1e1, Chst1, Ift70b, Guca1a, Rarres1, Calca, C2cd4b, Fam222a, Sycp1, Tsen2,
H2-D1, H60a, Plcb1, Cypt3, Ddit4, Srd5a2, Zscan4c, 2410039M03Rik, Sdk1, Trim55, Mmd2, Plac8, Susd3, Dgat2, E130202H07Rik, Gm8579, Isoc2b, Fthl17e, Ube2ql1, Asgr2, Or5g23, Oas1e, Pdgfrl, Tesc, Arhgef26,
Upb1, Ccno, Klk1, Rbmy, Pou3f1, Pts, Adcy2, Myo1e, Dgkk, Nanog, Ipmk, Kcne2, Dnajb14, Slc35f1, Ackr5, Speer4cos, 4930486L24Rik, Lrrk2, Popdc3, Alox12e, Slc6a13, Gm9732, Cdkn1c, Pramel39-ps, Oas1d,
Trabd2b, Ninj2, Or8g32, Il1r2, Gulo, Tgm3, Cdh17, Ripk3, 1810062G17Rik, Laptm5, Tbx21, Cst7, Krt79, Limch1, Pitx1, H2-Q7, Tcim, AF067063, Naalad2, Clec10a, Tent5c, H1f5, 9630003H22Rik, Usp17la, Hs3st1,
Oog1, Mrgprb1, Mafb, Tmprss11d, Prnp, Ino80, Slc26a2, BC061237, Hspb3, Fam181b, Tdpoz9, Pdzrn3, Robo4, H1f2, Gm7969, Serpinb1a, Mgst2, Timp3, Akr1b8, Akr1c18, Ankrd22, Nefl, Crym, E330037M01Rik, Ddit4l,
Gtf2a1l, Tex101, Dazl, H4c9, Mreg, Trmt9b, Asprv1, Hoxd13, A430060F13Rik, Sh3kbp1, Fgf1, Alyreffm10, Calm5, Cox8c, Or8b35, Tspan1, Fxyd5, Uox, B3galt5, Fgf15, Gsdma, H2-D4, AA986860, A2m, Tex19.2,
Fgf5, 1700010D01Rik, Clca1, Vstm5, Gsta2, Tcstv2c, Magel2, Hoxa11, Sftpd, Gm17767, Os9, Ier5, Pmaip1, S100a14, 1700052K11Rik, Snai1, Krtap4-13, Npy, Nefm, Rarres2, Sycp1-ps1, Rfxap, Slc25a31, Lalba, Ltb,
Dnah7b, Bhmt2, Bach1, Fam20a, Edn2, Slc6a8, Msantd5f6, Krt71, Cd163, Slfnlnc, Cubn, Ccn2, Gm3643, Sp110, Platr26, Hdc, 0610005C13Rik, Lmx1a, Nlrp4c, Ly6c2, Spink2, Asb12, Pif1, Slfn5, Glrx2,
Vmn1r227, Slc51a, Krtap5-1, Ecm2, Arl4d, Cidea, Pcdh8, Calb1, Krt23, Abra, Prnd, H2bc4, 9530059O14Rik, Unc5b, Oas1a, Zfp352, Dmgdh, H2bw2, Cst13, Ctsh, Pygl, Ccl28, Gm5547, Msx2, Ceacam10,
9530057J20Rik, Slc32a1, Usp17lc, Trem2, Nptx2, H2bc23, Fxyd4, Lonrf3, Myot, 1700010N08Rik, Or10al4, Sema7a, Prxl2a, Dcc, Morn5, Smim48, Mgat4c, Ccl3, Tcstv1a, LHFP, Speer5-ps1, Dst, Foxd1, Chga, P4ha2,
Ceacam19, Ube2dnl2, Bicc1, Selenop, Fbp1, Wt1, Aass, Pgcka1, H2bc27, Slc23a3, Cpb2, Tpo, Glrx, Defa-rs2, Speer6-ps1, Tmem178, Tacr3, Dnase1, Foxo6, Spz1, Ckmt1, Rexo1, Gm9802, Slc43a3, Gm16367,
Lrrn4, Duoxa2, Inpp4b, Zfp516, Or1e30, Pramel7, Zcchc12, Foxa2, Slc1a1, Serpinb1b, Cstdc4, Oas1f, Cab39, Ifng, Ercc4, 1700057H21Rik, Mlf1, Sult1e1, Rasgef1c, Kcna1, Gsta1, Or10a5, Cphx1, Apobec2, Robo3,
Nelfa, Eif1ad15, Nfam1, Grem1, Gabra1, Gm9758, Bcl2l15, Rdh1, Terc, Lars2, Cd96, Ott, Dnajb9, Casp4, Cyp2a5, Zfp217, Gm11545, Cypt2, Tac4, Srgn, Akr1c14, Cep57l1, Alox15, Rgs16, Gm8267,
Adh7, Tgfbi, Krtap5-4, Chst7, Unc93a, Smpd3, Scamp1, Grp, H2-T23, Coch, Or1p1c, Defb13, AI428898, Crct1, Eif1ad7, Irf2bpl, Anxa1, Il33, Ropn1l, H2bc18, Msantd5f1, Frzb, Them4, Cdrt4, Sp140l2,
Rflna, Bhlhe23, Fam151a, Fgf18, Marveld1, Clu, Cwc22, Ctxn3, Rxrg, Zfp809, Zmat1, 4930573O21Rik, Lhx5, Spesp1, Usp17le, Cited1, Tcstv3, Tmem132d, Pramel4, Vax2, Slc22a28, Pwwp3b, Teddm3

Down-regulated or lower (127):
4930515G01Rik 4933427E11Rik 6430519N07RIK Abhd14a Acsl5 Alpk3 Apoa4 Arl8a AU018091 B4galnt4 Bahcc1 Bbc3 Bcdin3d Bok Btbd19 Ccdc137 Ccnd1 Cebpb Celsr1 Cers2 Cfhr1 Cgref1 Chac1 Cldn7 Cnn2
Cyb561 Dclk2 Dipk1b Diras1 Dkk2 Dmrt1 Dnajc22 Efemp2 Efs Egr1 Eno3 Epdr1 F3 Fbxl16 Firre Fkbp9 Gdf1 Gdf15 Gjb3 Gjb5 Glipr2 Glod5 Gls2 Gm10165 Gm9801
Gng3 Gpt2 Grb10 Gtf2h1 Gsr Hbb-y Hnf1a Hpdl Hsd17b1 Icam4 Inhbe Irf6 Kctd15 Klf15 Klhdc2 Krtap13 Lce1i Lck Ldha Lingo3 Lockd Lrfn4 Lrrc8d Macroh2a3 Mageh1
Mllt11 Mtfp1 Mvp Neurl2 Nkx6-3 Nme4 Nup210 Nupr1 Odf4 Or4c110 Or4c121 Orai3 Parp16 Pate5 Pck2 Pcyox1l Phlda2 Ppargc1b Ppfia4 Ppm1n Prdm1 Proc Psmb10 Rbbp8nl Rlbp1
Rragb Rtkn Sack1h Sfrp4 Sgk2 Slc26a11 Slc38a1 Slc6a9 Smim13 Stc2 Sycp3 Tfap2c Thap3 Tm4sf4 Tmem125 Tmem238 Tor4a Tpm4 Trib3 Ubl4a Ugt2b38 Vegfb Vsig10 Vwa3b Zfp64
Zfp647 Zfp827

Set: Ep400 KD mouse GSE31008 sample 1322
Study: GSE31008
